Organism: Homo sapiens
Source: Enrichr library LINCS L1000 Chem Pert
Set type: genes differentially expressed after treatment with a drug or compound
Resource: https://clue.io/

Up-regulated or higher (233):
ART1, DDAH2, ATP2C1, SH3BP5, G3BP1, CALU, HLA-C, ITGB4, EIF5B, FOXF1, TAF4, HOMER2, ACTB, ANKRD17, APOC1, FGF13, APOF, EIF4E, FRY, AASS, AQP1, DCUN1D4, VGLL4, ATP5F1D, BCL7C,
HOXA1, ARHGEF3, MINDY2, PNP, HLF, CENPF, FBXW10B, MYOZ2, CYP4A11, GUCA1B, SPAG7, AGA, ATF2, TLCD3A, KAT8, OSGIN1, COBL, RBM10, AMDHD2, CTRL, PWP1, CBX3, B9D2, BCKDK, HSPA13,
APOOL, CPD, TBC1D31, JPT2, ANXA11, ATP6V0B, XBP1, FZD3, GABRA4, RASL12, RAD51C, ASMTL, AKR1A1, FGF5, DYRK2, ARF3, HFE, ATP2B1, CXCR3, DHRS7, CYP39A1, PEX1, HNF4G, CEP63, CERS4,
WASHC5, SLC35A1, CETN1, PLCE1, BIRC5, ARIH1, ARID5B, DDX17, UTP14A, FSHB, EPB41L2, CTBP1, CDH6, ACTL8, LAP3, EPHA3, SYK, HIVEP3, CA14, CACNA1D, FOXC2, F7, CSNK2A1, CLU, ABCA5,
SLC17A7, AOC2, CTDSPL, BTN2A2, NABP1, ANK1, CPB2, LMCD1, UBQLN2, AKIRIN2-AS1, XPNPEP1, CDC20, POLR1C, CSTF2T, CEP76, IQGAP1, INKA2, H2BC4, DCTD, ECH1, ALDH3A2, LHCGR, AGO2, H4C5, CD44,
EDEM3, TSC22D3, CRKL, DIPK1A, FGF6, DSTN, TACR1, ITGB1, C1orf116, EXOG, ANXA4, TRIM13, GULP1, ERAP1, HMX1, ANGPTL2, CHD8, FAIM, CNOT4, FAM149B1, CLDN7, ENSA, DYRK3, CDC40, FLAD1,
CT62, MIA2, ARG2, CCDC22, GPR107, KRT84, ADCYAP1, CCL17, NPTN, KRT5, ABLIM1, ZNF273, CEP68, ODR4, ALDH18A1, PPM1H, NUP188, EGF, ADAMTS7, ABCA6, KLHL21, VAPB, CYLD, CAV1, KCNK1,
REG1CP, CEP104, CDC25C, EXOSC7, AKR1C3, RAB3GAP2, BAIAP2, MPC2, ELF5, CCL25, SZRD1, ELAVL1, CD47, BRCC3, PROS1, KCNK7, FZD1, TAF1A, DGCR8, BAG4, BAP1, CFH, CA4, HDAC6, EN2,
CDADC1, UGCG, ATP10D, RAD50, WASHC3, ATPAF2, INPP5D, BAHCC1, PSMB5, FAM174C, AP2S1, AP1S1, DPM2, EMC7, CHAF1A, CAV2, ATP11A, CCDC106, APOO, ATXN10, EI24, FUT6, BCL10, PPP1CC, CCND2,
ITGB5, KDM4B, CCDC6, MAB21L1, SMC1A, DYSF, ANKRD6, TBC1D1

Down-regulated or lower (215):
CABP5, AGER, COPS2, FLAD1, B4GALT7, CRYBB1, CASP10, CBLB, PSG3, FLJ11292, HSPA1A, HINT1, BBLN, EVA1B, ZMYM2, MRPL12, PAXBP1, ZDHHC6, KNOP1, GAPDH, HNRNPL, PTK2, FOXO4, BEGAIN, DNAJC4,
CYB5B, GRM4, MNAT1, RETREG1, DNAH3, ZNHIT6, CR2, UFM1, LAMP1, FBXO11, ZNF79, EHD2, DBR1, FBP2, GTF2A2, FAM135A, UBE2L6, SNCA, ABHD5, FSCN3, ELP5, CLTB, CRISP3, CTNNA1, CLASP2,
NIBAN1, ARL1, GUCY1A2, ATRX, ZNHIT2, FPGT, CENPN, ARID5A, THAP11, CALR, BTG4, VCAN, CAPN3, CLTCL1, GALNT10, DSP, TGFBR2, CSH1, NAXD, CASK, DKC1, GNG11, BUB1, CASKIN2, ADD3,
GAST, CPOX, CAPNS1, CENPC, CACNG2, DOCK6, ASF1A, CUL3, OXSM, PRSS23, GCNT3, CEP135, FN1, CACNA1I, CYP2W1, HLF, GRIN1, ACAA1, CD4, ICAM2, SHLD2, COL19A1, GPR161, CDC25A, ASB8,
DHRS2, HLA-DPA1, RETREG2, H2BC8, DLGAP1, AKAP13, NAV2, PRKACA, DBP, ALDH6A1, LBR, GRID2, CANT1, PTPRK, ST3GAL5, AGGF1, TOX4, LRRC41, FOXK2, PVR, CLEC5A, HMGN5, CACNG1, MOG, FBXO2,
NR2E3, CHRDL1, BAZ2A, UBE3B, DNPH1, IGHM, ASS1, BAHD1, ATF7IP, PHGDH, CDHR5, TBX3, BRD3OS, ALAS1, AOAH, DMAC2, CDS2, DAPK1, DIO3, ARFGEF1, RRP8, GNPAT, CAPN2, GNB5, GABBR2,
TRIM2, FRZB, ADGRE3, KNG1, CYP1A1, FZD9, ARHGAP35, GFPT1, FGFR3, ATP6V0E1, MEST, ADAM3A, AFF1, TIMCC, FKBP1A, EFCAB14, CAPRIN1, IFRD2, ARHGAP28, DVL1, CASQ2, EML3, PPP1R13B, CA12, CDC14B,
ADCY1, IL6, HFE, ZNF783, GABRP, ZNHIT3, CLTA, NRAS, CDC14A, HMGCS1, CHST3, CALY, ATP9B, FAM53B, COPB2, HLTF, ZSCAN12, UTP25, CCT5, CALM3, ATP2A3, FH, POP4, ADGRB1, CD7,
ADRA1A, HDLBP, TRAPPC6A, PRKACB, AARS1, C2orf68, CIZ1, DICER1, MCOLN1, KANSL1L, MACF1, GMNN, NOTCH1, AP3S2, CASP2

Gene list: CPC006 MCF7 24H-narciclasine-10.0
